# GSE150679 CdCl2 F Postnatal 21D Mm Liver

Organism: Homo sapiens
Source: Enrichr library Diabetes Perturbations GEO 2022
Set type: genes differentially expressed in disease samples or models against controls
Resource: https://appyters.maayanlab.cloud/#/Gene_Expression_T2D_Signatures

Down-regulated or lower (179):
IQCK, MYL9, NKAIN4, CTSK, GSN, TCAP, JAG2, CPE, APOD, ADCY1, DHH, PTGIR, SOX10, NDRG1, PGM5, TUBB2B, PARM1, LENEP, CASQ2, CHRNA4, NPNT, SLC38A5, FXYD6, CDH19, S100B,
ADNP, TSPAN8, IL17D, SEMA7A, BTG3, IGFBP1, GRHL2, VASH1, ECSCR, PROM1, PPP1R36, FNDC1, MGP, KCNE4, ZBTB9, ARMCX6, KANK4, RBM24, PMVK, KCNA6, PATL2, LTBP2, COL1A1, MFAP4, VIL1,
HS3ST1, SYNPO2, ADGRD1, KLC3, F13A1, VSTM5, ITGBL1, ESPL1, ARHGEF28, EGR2, CTSE, UPK1B, TNNT2, TUBA1A, GREB1, FHOD3, CLDN8, KEL, GRM8, SCN7A, S100A4, ELN, MEOX1, GLI2, LRCH2,
FMN2, LRRC49, SRPX, SH3BGR, SULT2A1, PNLIPRP1, EGR1, DPT, MYO1H, SUSD5, NTS, FSTL3, FKBP1B, CDH11, SLC8A1, CCNB1IP1, APLNR, OLFML2B, KNTC1, PODXL, PAQR6, CSRP1, KCNH2, CENPE, UGT1A10,
SCN4B, NDN, MFAP5, CAP2, ACTG2, RRAD, PCDH11X, XKRX, KCNA1, TRIB3, DYDC2, PTGFR, LYPD1, PROM2, RSPH1, PRSS12, ASPN, FBLN1, AMY2B, PKNOX2, GRIA1, TMEM156, LMOD1, SEMA3G, SLC6A7,
KIF1A, MMP11, THBD, NANOG, TROAP, CRISPLD2, MFAP2, GAL3ST4, ST8SIA6, NR0B2, CEP55, B3GNT3, GLI1, MCTP1, MYH11, KCNJ15, CXCR3, PDLIM3, TAGLN, EGFLAM, SLC6A17, PCDHB11, COL9A2, CNN1, SKA1,
CPXM2, PGF, MACC1, PDPN, ASZ1, BTLA, TPM2, GDPD2, CXCR5, FLRT2, FMOD, CLEC3B, MTUS2, MBOAT1, CCDC92B, CTTNBP2, PCTP, SPON2, NDRG4, LOX, TTK, RASAL1, ACTA2, CCR1, MMP2,
KDELR3, LAMC3, LMO1, FLNC

Study: GSE150679
